# Znf217 Occupancy Association Eralpha GSE58326 1

Organism: Homo sapiens
Source: Enrichr library RNAseq Automatic GEO Signatures Human
Set type: genes differentially expressed between conditions of a GEO RNA-seq study

Up-regulated or higher (250):
ABCA12, ABCC5, ABLIM1, ADD3, AFF1, AGR2, AKR1C3, ALCAM, AMOTL1, ANK3, ANXA1, ANXA2, ANXA3, ANXA4, AOPEP, APOD, AQP3, AR, ARID5B, ARL6IP5, ARMCX1, ARRDC3, ATOSA, ATP1A1, ATP7A,
ATRNL1, BASP1, BBX, BCAS1, BDH2, BLNK, BLVRA, BNIP3L, BNIPL, C3orf70, CAB39L, CALCOCO1, CAPG, CAPN2, CAPN8, CAST, CAV1, CAV2, CCNG2, CCNYL1, CD109, CD44, CDH18, CDKL5, CDV3,
CITED2, CLU, CMBL, CMYA5, COL4A5, COL4A6, COL5A2, CRISP3, CROT, CRYBG1, CSRP1, CXCL12, CYP26B1, CYP2J2, DAAM1, DECR1, DENND1B, DEPTOR, DKK1, DMPK, DNAJC12, DSC2, DSG2, DST, EEIG2,
EHHADH, ELAPOR1, ELOVL2, ELP3, EPS8, ERP27, FAM157A, FAM241A, FILIP1L, FLNA, FMO5, FOS, FRK, GASK1B, GCA, GLCCI1, GNB4, GOLPH3L, GPR87, GPX8, GRAMD1C, GREB1, GSN, H1-2, H2BC21,
H2BC8, H4C8, HIPK2, HMCN1, HNMT, ID1, ID3, IDH1, IFIH1, IGFBP5, IGSF1, IKZF2, IL17RE, IL18, INPP4B, IRS1, ISOC1, ITPRID2, JAK1, KIAA0040, KIAA0513, KIAA1217, KLF6, KLHL13, KLHL4,
KRT80, KYNU, LAMB3, LAMC2, LCP1, LIMA1, LIPH, LMO7, LXN, LYPD6, MAGED2, MAOA, MAP2, MAPRE2, MAST4, MBNL2, ME1, MEIS1, MGLL, MGP, MGST1, MGST3, MID1, MINDY1, MLLT11,
MORF4L2, MPP7, MR1, MVP, MYL12A, MYO1B, NAALADL2, NAGK, NAV2, NCKAP5, NEDD9, NMD3, OLFML3, PAK1, PALLD, PAPSS2, PARP14, PARP9, PDCD4, PDLIM5, PEG10, PERP, PFKM, PGM2L1, PGR,
PHF21A, PIK3R3, PIP4K2A, PKIB, PLD1, PLEKHA6, PLEKHB1, PLEKHM1P1, PLS1, PNRC1, POF1B, PRLR, PROS1, PTPN13, RAB29, RAB30, RFX5, RHOB, RIGI, RNF43, RP11-61L23.2, S100A10, S100A11, SCEL, SELENBP1,
SELENOP, SEMA3C, SFXN2, SGMS1, SH3BGRL2, SH3RF2, SLC11A2, SLC16A4, SLC4A10, SLC6A14, SLC7A11, SMARCA2, SMIM14, SMIM30, SP100, SPTSSB, SRGAP1, SUCO, SULF1, SYBU, SYK, SYT1, SYTL5, TACC1, TBCK,
TCAF1, TCAF2, TES, TFPI, TMC4, TMPRSS13, TMSB10, TMT1A, TOM1L2, TOP2B, TP53INP1, TRIM2, TRIM6, TUBA1A, TXNIP, UCP2, UNC13B, UTRN, VAV3, VEPH1, VIM, WDR72, WIPF1, WWC3, WWP1

Down-regulated or lower (250):
GEMIN5, MAPK9, VAV2, DNASE2, ACKR3, ADISSP, COL18A1, SSRP1, EGR3, NCAPG2, TMEM201, PGAM5, JARID2, TFDP1, UHRF1, PUS1, NOC2L, BMP7, TUBA1C, MAPK8IP1, SLC52A2, ITPK1, ATAD3A, SAPCD2, SLBP,
STRA13, VASN, ST6GALNAC6, GGA2, AIF1L, ADCY5, PLPPR2, PLK1, SLC25A39, BTBD6, TUBB3, ABCA2, WDR5, EPHB2, ARID3A, BSG, GCSH, BRI3BP, CBX1, TOP2A, SEPTIN3, IER3, TUBB, PODXL2, HSPA8,
ASS1, PDIA4, SLC29A4, KMT5A, HES6, ENTPD2, RANBP1, SERPINA3, STIP1, CH507-9B2.5, PAQR4, ATXN7L3B, ADARB1, CBFA2T3, DEK, PLK2, KPNB1, PFKFB3, SELENOW, SPHK1, CTSD, HS6ST1, SUZ12, CDC20, PMPCA,
ACLY, PYCR1, SLC2A4RG, GPI, SDK2, ASMTL, GDF11, RET, PPM1E, IQCE, HMGB3, IPO4, EIF3B, CDK2AP1, STMN3, ASCL1, HTRA1, PPM1G, NUP188, SMARCD2, MGAT4B, SRD5A1, PLXNA1, OLFM1, TSEN34,
PRMT1, NSUN2, HSPD1, HNRNPH3, CORO1A, ADRA2C, NME4, LY6E, RNF40, TTLL12, NOTCH1, ZNF629, MYBL2, SELENON, PDZD4, DCXR, CSE1L, LMNB2, GRK2, SEMA4C, FGFR4, NCS1, UBE2QL1, PLXND1, SUPT16H,
HSP90AA1, NLGN2, LARP4B, CACNA1H, KLHL17, MMP17, FKBP4, TPD52L2, MYO1C, RIMS4, GPC1, PUF60, NUP205, CKB, NACC1, CYBA, CCNE1, TFRC, TYMS, LAPTM4B, GCH1, SHC4, NOLC1, DNAAF5, AHCTF1,
NAB2, BID, ITGB5, ST3GAL1, TPI1, RECQL4, FADS1, DCPH1, DDX21, PPFIA1, MSH2, ASPNAT, TMPO, SET, TUBB6, EHBP1L1, ARNT2, ODC1, LRP8, NCOR2, FAM20C, TCOF1, TOMM40, SEPTIN5, NSD2,
FGFRL1, GPRIN1, MTHFD2, LRP3, NUDT16L1, PLOD3, ENTR1, TRIP13, PRKACA, BRD3OS, CTSH, METRNL, FGFR3, ALYREF, MLEC, MRGBP, COL6A2, EGFL7, GPR153, MRTO4, SCN1B, SBNO1, SLC7A5, HGH1, ARHGDIG,
TTYH3, MANEAL, ADGRL1, NECTIN1, KIF26A, UNC119B, SYNGR2, RCC1, TUBB4B, HSP90AB1, CBS, NKAIN1, SERPINH1, LMX1B, ADCY3, GSE1, KCNH2, QSOX1, INF2, SEMA6B, CA12, PPP2R2C, KIF1A, EID1, QSOX2,
RXRA, EEF1A2, SLCO4A1, PPP1R26, MCMBP, NT5DC2, KCTD5, CCNB1, GPER1, HMCES, NSMF, KREMEN2, JAG2, TELO2, KIF1C, SLC25A22, GTPBP4, CALR, CABLES2, CYC1, TCFL5, PODXL, NEMP1, ATAD2, SYT7

Study: GSE58326
